# DNMT1

Organism: Homo sapiens
Source: Harmonizome dataset CM4AI KOLF21J CRISPRi Gene Perturbation Atlas
Set type: gene perturbation
Association: gene-gene perturbation associations by differential expression of gene A following perturbation of gene B
Measurement: gene expression by RNA-seq

DNA (cytosine-5-)-methyltransferase 1. DNA (cytosine-5-)-methyltransferase 1 has a role in the establishment and regulation of tissue-specific patterns of methylated cytosine residues. Aberrant methylation patterns are associated with certain human tumors and developmental abnormalities. Two transcript variants encoding different isoforms have been found for this gene. [provided by RefSeq, Aug 2008] (NCBI Entrez Gene Database, 1786)

Increased expression (545):
PAGE2B, SLC39A4, PNMA5, MAGEA12, RBMXL2, PASD1, SCN10A, PITX2, H2AC1, AOAH, MARCHF1, DNAH12, SDCCAG8, NPIPB15, CTAG2, MAGEA6, WDR72, TENM1, KCND2, LUZP4, RDH8, TTC16, ACHE, ANKRD2, HDGFL1,
RNF128, SPINK6, EZHIP, LGSN, PLEKHA7, MAGEA3, CSAG1, KRABD1, GPAT2, GRID2, POTEE, ABHD12B, MS4A13, VWA3A, RSPO3, DQX1, GPR82, CXCL1, CD52, ILDR2, MLIP, RPS20, P2RY13, SLITRK3, TNFRSF19,
TBX10, SEMA3G, SLC28A2, FOXD1, TTBK1, PODNL1, OTOF, ZNF560, DAPP1, BTNL8, R3HDML, PRELP, VAV1, LDHC, ARL13A, MEI1, DMRTC1B, MAGEA11, PAX3, OR52N2, CXCR2, MDGA2, ZNF728, VCX2, STAU2,
DTHD1, LRRTM4, HHLA1, ADCY5, CHODL, COL14A1, TSPAN8, GALNTL6, RTL1, SLC7A9, DAZL, PTH2R, CUTA, C8orf48, MATR3, GMNN, SLC22A6, ABCA4, RNF39, TPPP, GYS2, FGF5, ATP1A4, KCNJ9, CRISP2,
NR4A3, MROH2A, ZNF662, ICAM2, SOX18, NEUROD4, GHRH, HORMAD1, ANKRD30B, PSD2, GPT, CASP4, LGALS2, AVP, TRPC5OS, ADAD1, KCNIP4, TAL1, SPINT3, LYNX1, C1orf146, SLC2A14, SLC39A2, TNFAIP3, AP2S1,
ROBO2, RLN3, GAGE12J, GPR22, ATOH7, C6orf58, MUC22, RFX6, GNRH2, KYNU, SIGLEC9, DENND5B, DPPA5, PAPPA2, GAGE12H, TRPV3, CDKN2A, SLC22A8, ABCA8, TMEM95, OR52E6, OR52E4, HSPA2, TTR, TMPRSS3,
SYT17, RNF185, C7orf57, RBM46, ALG10B, SAMD11, FRK, OR10AG1, TINAG, DYNAP, SPATA31C2, SPATA31C1, MYH4, TEX46, PPDPFL, PRR23E, MAJIN, AKAIN1, LOC124903372, C17orf113, MAP2K5-DT, TMEM270, H2BC3, RPL10L, SPATS1,
SELE, NECTIN4, H2BC1, SQOR, TLE7, JAML, SPEGNB, DNASE1L2, MYO7B, NYAP2, KLRC1, NCALD, CD6, RHOXF2B, HLX, GJA5, CLEC12A, DNAJC5G, MAGEA1, AKR1C2, SLC16A11, OR52A5, CHRND, CDH7, CARD18,
SLC6A2, TBX20, GRXCR1, ELAVL4, ITK, PIK3CG, OR51B2, SLC22A25, HAPLN2, MORF4L1, TLR8, APOBEC1, TRIM60, UNG, ATP13A5, PCDHA1, NKX2-1, NKX2-6, PRB2, PTPRH, TUBA3D, MAGEB1, PLCB1, IBSP, SAMD7,
KRT15, SLC40A1, ASTL, GBA3, OR9Q1, FAM135B, TEX11, VAX2, PCDHGB4, CYP24A1, HLTF, MAGEA2B, HK3, MAGEB17, ARR3, SUN3, ZXDA, ALOX5AP, TBC1D21, OTOP2, DBX2, CRHBP, B4GALNT2, GSTA1, PLA2G12B,
ANKRD53, SLC4A1, ZNF676, CCDC152, ALPK1, HHLA2, PCDHGA3, ANKRD63, APOC4, APOC2, POU6F2, PCP2, CYP1A2, LCN9, TRADD, TDRD12, GOLGA6A, TDRD10, SHISA8, PRR23B, EBLN1, ARHGAP25, SLC45A1, MR1, CT55,
COL17A1, ZNF703, CHI3L1, OR56A3, OR56A4, SUPT20HL2, SEC14L3, GAGE13, CST1, TDRD15, CD8B, SLX1A, TBX15, PTPN7, THEM5, ARGFX, CASQ1, KCNH5, GRAP2, OR2C3, SERPINB5, SNTN, PIK3R6, TTC22, DRC7,
ZNF648, IL17B, OR51I2, TRHR, GPRC5D, CFH, OR52N5, SLC38A11, LPCAT3, GOLGA8N, PF4V1, MACROD2, KLHDC1, PGR, PPEF1, UBA52, GPR141, TRIM5, AP1S3, NAT16, CEBPZOS, ZSCAN20, RPS23, SHOX2, HYAL4,
OVOL1, TDRD9, DND1, LRFN5, FBXO3, RUNX1, MAEL, ANO10, ZFP57, RPL12, NEB, DNAH6, H2BC10, CD37, RUSF1, RAPGEF1, ERVH48-1, SNF8, CCDC62, MTG2, SLCO1C1, EEF1D, SMPX, ING2, NLN,
AMDHD1, PPP1R27, THUMPD1, KHDRBS2, CCSER1, NARS1, CC2D2A, STEAP1B, CCDC146, HNRNPM, LSAMP, PMFBP1, PAX8, ING4, TM4SF1, JCAD, GSTM5, PAGE2, OR51B5, SLC1A3, B4GALT5, EDEM2, MYOZ3, H1-1, CEP135,
DYNC1I1, CBFB, RPLP0, HERC4, MSRA, NAA11, SIMC1, NXPH1, HEXB, KYAT1, ANTKMT, RFK, CTCFL, SUSD4, B4GALNT3, AGBL4, SLCO5A1, PEG10, NRG1, PDE1C, TRDMT1, CAPRIN2, DACH1, S100Z, CDH11,
CD9, TENT4B, TMEM232, ZIM3, FAHD2B, ZNF26, ECHDC1, VEZF1, RPSA, ANKRD7, L3MBTL3, TRIM54, RPL13A, SAMD1, CAMKMT, PDZRN3, ZNF704, FBN2, MOB3B, ANGPT2, CNNM2, AK6, HS6ST2, CAND1, RNASEH2A,
NAP1L1, PTPN3, GSTO2, SPIN3, SPIB, RP2, GGA1, SREBF2, ZIC1, ANKRD13C, RPS11, WDR77, GDA, CENPE, EFHD1, CNOT3, RYR2, ZNF770, COL4A3, COL26A1, LEFTY1, BBS9, SET, PVR, AGBL1,
RSRC1, PANK2, COBL, BST2, PTPRR, GLS, LOC124900192, CXXC1, SLC5A11, CFAP161, MOSPD1, TAF9B, SLC30A7, EIF3G, NAALADL2, GMNC, HCCS, SCGB3A2, EDA, RNF17, ARID5A, GTF2B, RPS14, FAM153A, C12orf60,
EPHA6, OCRL, GALR1, DRC2, CDH8, ANGPT1, ZBTB38, KAZN, SNX33, GPC6, GPX4, RB1CC1, FSTL4, DNAAF9, TINCR, HYLS1, COX7A2L, NKAIN3, ABCB5, TSKU, FANCG, SMIM24, SLC18A2, ZNF845, RPL3,
DPYSL2, ABCC9, ARF4, ADAMTS19, LAMTOR4, ESR2, PRKG2, FBXO45, DTWD2, N4BP1, CYP2B6, SRRM5, IGF1, SPATA22, CTSF, SPINK5, PDS5B, APBA1, RPL7A, FGFR1, HIP1R, EIF3F, LBH, UPF3A, SLC35F1,
TDRD1, TNNT1, SRFBP1, MIS18A, RBM25, UHRF1, WASF2, DLG2, CCNB1IP1, SGK3, GNGT1, THSD7B, MSL2, FBXO6, RPL39L, KCTD1, FGF13, CCDC134, PIK3CB, LAMC3

Decreased expression (243):
ARHGAP33 SCAND3 R3HDM2 LRRC2 ADCY7 AGPAT2 SLC26A8 ODC1 MMP26 HORMAD2 ATG9B SLC49A3 ZNF446 TESC LRRC3 FAM120C PCMTD2 TBC1D1 NANOGP8 NSMCE3 ADCY2 SUN2 CMTM4 FAM209B PCDHB16
RORC SCRG1 CYGB SAT1 SCIMP ZNF57 ERVFRD-1 DNMT1 ABCA12 PCDHGB7 MFNG EPO PYDC1 FCGR2A ADARB2 SIM1 TRPC7 NFIX C11orf42 HLA-DMB SP140 ADAMTSL2 FOXJ1 NPIPA5 TAPBPL
OR2AG2 ATP10D CCDC144A EPCAM ITGA10 FGF22 PRG2 YWHAB NRSN2 LITAF RIMS2 LONP1 FOXO3B ATG2A ZNF316 CASD1 VRTN TOMM5 GPX1 SLC25A24 PPRC1 PLEKHG3 FAM13A ATP2A2 CATSPERQ
CCDC184 PRRT1 PCSK2 HMSD G3BP2 CLDN6 MINK1 PPP1CC GATAD1 CIT HAGH ZNF438 RHOC CPNE7 BSCL2 CDC42BPG RASL12 PSRC1 GPN3 CBX5 TAFA5 RAVER1 PURB PDZD8 PIEZO1
SOCS1 PRKACB ZNF853 RIN3 ZNF497 LENG9 C12orf75 MCF2 TAF10 SCAMP5 PIK3R2 WRN MRPL22 ANKFY1 KCNJ14 ABCA2 HAPLN1 CENPV DUSP28 PLCL2 MYBPC2 SLC8A2 CBX2 LRRC51 PSMG3
PDLIM3 TIMM21 CTSZ FIGN RTCA CLSPN BOD1 PITPNM1 CMYA5 KCNJ13 EID3 NUCB2 CLASP2 B4GALT6 C8orf33 TEN1 RPS6KA2 EMG1 CLN6 NBPF3 TPM1 THEM6 SNTG2 ULK4 MEX3D
GRIP2 MLYCD ACER2 GPR75-ASB3 LEMD2 ANXA5 TMTC3 RBM15B PCIF1 PPP1R13B MSRB1 LSM10 MRGBP MCF2L RAD50 CHCHD2 CHST6 ETF1 LRRC41 DERL3 PHACTR1 PINX1 MAST4 PIMREG FAM171B
COL4A1 MARVELD3 MTMR7 UBASH3B ACOT6 LCA5L SCUBE1 MRPS24 BNIPL METTL13 MLH1 NOTO LRRC63 TTPA FGFR3 DRC1 ANPEP MTR GXYLT2 CRYGD RHOH NCOA6 TNRC6C ANKRD23 OSMR
RFFL PHF20L1 DBNDD1 SBF1 ZFP82 ZDHHC23 HTRA1 BASP1 MAGOH PSPH RANGRF KDM4B UNC50 NAV2 ZNF710 TRIM9 GEMIN4 SAMM50 PI4K2B MRPL36 SERF1B VSTM2L RAB12 BEST1 CCNL2
TBCA CCM2L SSU72 NLGN4X CORO7 MANF UBXN2A DHCR7 ZNF572 CLBA1 CLIC4 COX11 TOP1MT TRAF1 TSPAN10 DNAJB9 TUBE1 ANKS1B
